Organism: Homo sapiens
Source: CM4AI KOLF21J CRISPRi Gene Perturbation Atlas, Harmonizome

Up-regulated genes (41):
ABCB6, ABHD6, ALDH4A1, AOX1, CACNG4, CCNG2, CNTNAP3B, CYP39A1, DUSP6, FAM131B, FASTKD5, FNBP1L, GK, HLA-DMA, ID1, KCTD5, KRT19, LEFTY1, LPAR1, MYD88, NLGN4X, ODAD2, PHF11, PKN3, PMAIP1,
POLN, PPARGC1A, PROCR, RASEF, RFLNB, RFX2, SATB1, SLC15A2, SLC52A2, SPIB, STARD13, TPT1, WHR1, ZNF256, ZNF470, ZNF677

Silenced gene: VRTN
